PTK2 knockdown 96h HA1E
Homo sapiens, Enrichr library L1000 Kinase and GPCR Perturbations

Set type: genes differentially expressed after knockdown, knockout, mutation or overexpression of the named gene
Resource: https://clue.io/

Up-regulated or higher (300):
ADAMTS12, ADAMTS6, ADGRB2, ADGRV1, AGAP2, AMBRA1, AMELX, ANKRD36BP2, APC, APC2, ARFGAP1, ARL2BP, ASIC2, ATXN3L, AVPR1A, BBS9, BCO1, BICRA, BMP3, BSDC1, BTN2A3P, CACNG5, CADPS, CAPN11, CCDC87,
CCT8L2, CD101, CEBPG, CERNA1, CES1, CHD2, CHPF2, CHRNA4, CIITA, CNGB1, CNR2, CNTNAP3B, COL4A3, COQ8B, CRIP1, CTAGE1, CUZD1, CYLC2, CYSLTR2, CYTH2, DBF4B, DBH, DCAF13, DIAPH3, DKFZP434C153,
DMC1, DNAJC28, DNAJC4, DOCK5, DOT1L, DPP6, DR1, DRD2, DRICH1, E2F1, ECEL1, EDA, EEF1A1, EHBP1L1, ELL, EPB41L5, EPM2A, ETFDH, FAM182B, FAM204A, FAM90A1, FCGR1A, FER1L4, FETUB, FGF22,
FLJ11292, FLJ20712, FLT4, FOXO4, GCNT4, GFM1, GNRH1, GNRHR, GON4L, GPC1, GPR135, GPR45, GPR50, GPR75, GPX5, GRIK5, GRIN2B, GRM6, GRM7, GRM8, HERC2P3, HMBOX1, HNF4A, HNRNPA3P1, HOXD3,
HR44, ICOSLG, IFNA2, IFNA5, IFT54, IKZF2, IMPG1, IRGQ, IZUMO4, KATNIP, KCNA1, KCNA4, KCNG2, KCNJ13, KCNJ5, KCNK13, KDM4A, KIAA1654, KLHL28, KRT36, KRT84, KRTAP2-4, KRTAP5-9, LCOR, LINC03124,
LOC100130331, LOC100505960, LOC441204, LOXL3, LRRC37A4P, LRRN2, LRTM1, MAGEB4, MAGEL2, MAML3, MAPK4, MASP1, MBD2, MBTD1, MC2R, MCF2, MED14, MEGF8, MFSD6, MGAT1, MINAR1, MLNR, MSTN, MTCL2, MTMR10,
MTRF1L, MYH14, MYH15, NAA40, NDOR1, NDUFAF5, NEK1, NEU3, NHERF2, NKX2-5, NLRP3, NR1H4, NR2E3, NR5A1, NRDE2, NSUN7, NTNG1, NUP214, OPN1SW, OR10H3, OR2F2, OR3A1, OR3A2, ORAI2, OSGIN2,
PANK4, PBXIP1, PCBP3, PCDHGA1, PCDHGA8, PCIF1, PDE12, PHF14, PI4K2A, PIWIL2, PKD2L2, PLA2R1, POU1F1, PRDM1, PRDM12, PRKX, PRO2012, PRO2964, PROS1, PROZ, PRX, PTGIR, PTH, PTPN6, PTPRJ,
QSER1, RADX, RASGRP2, RAVER2, RECK, REPS1, RIC3, RNASEL, RND2, RNF122, RNF40, RPGR, RPL10L, RPL23A, RPL3, RPL37, RPL5, RPL9, RPS20, RPS24, RPS29, RPS6, RPS8, RUFY3, SBNO1,
SCN8A, SCUBE3, SEMA3D, SEMA6B, SIGLEC8, SIX6, SLC22A17, SLC25A16, SLC2A4, SLC35F2, SLC66A3, SMIM2, SMR3A, SSH3, STEEP1, SYF2, TAAR5, TAOK2, TAPT1, TAS2R13, TAS2R14, TAS2R16, TAS2R3, TBC1D10B, TERF2IP,
THRA, TKFC, TLX2, TMEM156, TMEM94, TNFSF18, TPT1, TPT1P8, TRMT44, TRPV5, TSHB, TTLL5, TTTY2, TUT1, UBE2D1, UBQLN4, UNC5B, URB1, USP2, USP29, VCPIP1, VEZT, VHL, VPS13B, WIF1,
WNT2B, YIPF2, YWHAH-AS1, ZBTB3, ZCCHC10, ZKSCAN5, ZNF214, ZNF221, ZNF222, ZNF254, ZNF345, ZNF355P, ZNF362, ZNF446, ZNF460, ZNF471, ZNF550, ZNF695, ZNF770, ZNF780B, ZNF81, ZNF821, ZSWIM8, ZXDB, ZZEF1

Down-regulated or lower (300):
MRPL20, IDH3B, RMDN3, ARR3, ITPA, ATP2C1, SLC6A7, EEF1AKMT2, RRP7A, UNC93A, LOXL2, POP1, TRAV8-3, ABCG4, CENPE, GIPR, RIBC2, PTK2, SLC35D2, CDK1, TIMM8A, MYCN, AK2, TM9SF3, POLG,
MBTPS2, MAP3K10, ERCC6L, VWA7, PARPBP, METTL13, IL1RAPL1, CCDC33, MRPS14, ANAPC1, GTF3C4, RRP8, APTX, BAIAP2, CCDC70, KSR1, KCNC4, IL5RA, NOL10, DNAJB12, ALX3, PARP2, NFU1, CRYBA1, PBOV1,
RNF208, NRF1, PPP1R7, PDX1, BCL2L10, POLDIP3, WNT1, PARK7, FAM86C1P, SZRD1, H4C6, PLA2G5, ZNF442, CEP170B, JPT2, CXCR3, CHRNA6, PGAM1, MRPL3, OR1F2P, CD40LG, HSPA8, NUP88, LOC100294145, PLEKHH3,
GRIN2D, ADAM8, RS1, FARS2, GNAT1, CROCC, CD28, SLC14A2, TRMO, SOAT2, UMPS, OR2H2, SCAND2P, FAM120A, RBBP9, STAMBP, SNAPC3, CCDC134, EIF4G2, EPS15L1, ETV7, PRICKLE3, ZNF79, COA7, LOC100131298,
RSU1, PVT1, FNDC8, KCNIP2, NAA35, SSTR1, EIF5A2, UCP3, HOXD12, LINC00474, ADCK2, FARSA, CAMK4, USP39, CBLB, ANAPC13, TYRO3, C11orf21, UBE2C, GJA9, PIMREG, EXOSC2, CENPA, MYEF2, LLPH,
HJURP, AMELY, NGB, NUP188, GATA4, RPL30, EHMT2, FHL2, VAC14, LOC100506571, FRS3, KRT37, LIPE, RPL21, FLT3LG, CRYGC, WDR74, CLTA, CDC25C, PREB, EIPR1, DNAJC11, CDCA3, FN3K, OR7C1,
PIGO, EDC3, SDHB, VPS33A, NOP56, TUBB6, SNRPC, BIRC5, RNF8, GRM1, CDX4, NPAS1, KDM4C, TOR1A, KRT8P12, PCDHA5, KLK15, NCAPD3, CABP2, GINS2, RXFP3, SLC52A2, PCNA, MLX, OSM,
PADI1, TMLHE, CENPN, DCLRE1B, THTPA, TGFA, EGR4, OR2B6, CNGB3, UBOX5, VSX1, CNDP2, SUPT20H, LILRB5, NCAPH, PTTG3P, KIF20B, ADAMTS8, RPSA, BRCC3, PLA2G15, GUCY2D, CACNA1F, CLN6, CYREN,
CLDN9, TBX1, RPA1, PLA2G3, STAMBPL1, DCLRE1A, CWF19L1, ABCF2, FGF17, DHTKD1, NOS1, IKBKE, AVL9, FOXL1, EMC1, RASA3, CDC6, PSMC1, PCBD1, PFN1, CDH18, ZNF839, RBM12B-AS1, INVS, TFAP4,
ESPN, RGS10, IL17A, ADAM20, ADGRF1, LOC100130741, GNL3LP1, CROCCP3, WDR55, PSMB10, AURKA, ARHGAP26, DCAKD, DLGAP5, LHX5, TRIM25, MTHFR, ENOX2, DOCK9, ZNF783, TIMCC, TRIM46, HRH3, GEMIN4, CENPI,
KIF15, RMI1, CDKL5, XYLB, HTR5A, ADRB1, DOCK6, TCERG1, BTK, MRM2, ARHGAP1, FAM66D, NPY2R, ZCCHC4, TMEM238L, ELK1, NF2, SMYD5, MRM1, FMO6P, FRMD4A, GRIP2, TPSG1, LRP10, TIMM9,
CAMKK2, ABI2, PYGO1, METTL16, ZNF324B, DHX34, BUB1, FOXM1, STMN1, FAM86B1, DCHS2, HROB, LZTS1, FOXA2, H2BC15, PTCH2, PRDM16, FBXL8, TRMT1, CA5A, RXYLT1, MRTO4, LAMA1, CDC20, OAZ1
